BRD-K19220233_JNK-9L_A549_24_h_10_um
Homo sapiens, Harmonizome dataset LINCS L1000 CMAP Signatures of Differentially Expressed Genes for Small Molecules

Set type: small molecule perturbation
Association: gene-small molecule associations by differential expression of gene following small molecule perturbation
Measurement: gene expression by L1000 assay

Increased expression (137):
1060P11.3, ADAMTS1, ADD3, ADH1B, ADIRF, ALDH5A1, APOLD1, AQP1, ASAP2, ASPN, ATF3, BHLHE40, CAMK2N1, CAV2, CCN1, CD163, CD302, CD47, CD59, CD93, CDKN1C, CEP70, CFB, CFI, CLEC2B,
COL11A1, COL1A2, COL6A3, CPB1, CTSO, CXCL10, CYBRD1, CYP4B1, DCN, DST, EFEMP1, EGR1, EGR3, EIF5A, EMP1, EPAS1, F13A1, F3, F8, FBLN1, FBN1, FEZ1, FOLR1, FOS, FOSB,
FOSL1, FRY, FXYD5, GHR, GPM6A, GPM6B, GPNMB, GPR183, GPX1, GPX3, GSTM3, GUK1, H1-2, HEG1, HLA-DQA1, HMGA1, IFI44, IFI44L, IFI6, IFITM1, IFITM2, IFITM3, IGF2BP3, IGFBP7, IKZF1,
IL6, ISG15, ITGA4, ITM2A, KCNMA1, LAMP2, LRRC17, LY96, MAGEA12, MAGEA3, MAGEA6, MAN1C1, MAN2B2, MEF2C, MEIS2, MN1, MS4A4A, MT1E, MT1F, MT1G, MT1H, MT1HL1, MT1X, MXRA7, MYLK,
NMU, NR4A1, NR4A2, NR4A3, OPTN, PAM, PDK4, PECAM1, PFN2, PLAT, PODXL, PPT1, PSMB9, QPRT, RGS16, RHOBTB3, SAMHD1, SATB1, SERPINA3, SERPINA5, SERPINE1, SMARCA4, SPARC, SSR4, STC1,
SULF1, THBS2, TKTL1, TMPRSS3, TMSB15A, TTC3, VAT1, VGLL1, VNN1, VSIG4, VTCN1, WLS

Decreased expression (71):
MARCKSL1, MED1, USP22, ADGRE5, USP7, HSPA8, S100P, AMD1, MRPS12, DNAJB1, LYZ, NUP85, TLE1, ILF3, H1-0, IGF1R, RFC3, ATP1B1, CDC42EP4, TMPO, NUP62, GRWD1, CA12, HPGD, NOC3L,
PIP4K2B, BTG1, TARP, RAE1, AKR1B10, KEAP1, DNAJA1, TXLNA, CXCL14, ALDH3A1, CEACAM5, BASP1, CDC25B, TACC2, HSPA2, MREG, GSPT2, HMGCS1, AQP3, DDIT4, AURKA, RAB4A, LRP4, CDC20, CTBP2,
ERBB2, AUTS2, NOP56, XBP1, HSPH1, BLMH, S100A7, CYP1B1, ADGRG2, CCNA2, RNPS1, CBR3, ABCF3, FBL, CANT1, PCNA, IGFBP4, HSPA1A, GINS1, POLE2, SLC7A1
